Organism: Homo sapiens
Source: Harmonizome dataset CM4AI KOLF21J CRISPRi Gene Perturbation Atlas
Set type: gene perturbation
Association: gene-gene perturbation associations by differential expression of gene A following perturbation of gene B
Measurement: gene expression by RNA-seq

Increased expression (225):
UPK3B, NRAS, C8orf48, SLC25A45, LMO1, PTH2, LYVE1, XCL1, ASB17, ASB12, PKD1L1, CRB1, AKR1C2, CST11, ABCC9, SLC6A1, SLC5A8, CHRND, SACK1A, SLC26A9, OR52A5, IL22RA2, ADH1A, FAM86B2, GYPB,
ATOH8, HMX3, C2orf78, MYL3, TDO2, FAM161B, RNASEL, PODN, SPDEF, SPINK14, PLK5, CBY1, GIMAP4, GIMAP8, LYNX1, FBLN7, C11orf87, GSG1, PCDHB8, TDRD1, CR1, HOXB3, SPDYE6, LRTM3, RAB6D,
ELFN2, GIPC3, MGAT4D, FMOD, MLN, TAF9B, MYZAP, C10orf53, DEPP1, TBXT, CBLIF, C1orf232, LOC124906010, H4C11, C20orf204, SMIM31, NFILZ, GARIN1A, ELOA2, CCDC187, RASD1, GPBP1L1, KHDC1L, ERRFI1, TLR7,
S1PR5, SCRT2, SCRT1, ULBP1, CLIP4, IRF8, ACTL8, SLC45A2, ESR1, C1QTNF1, C11orf21, ZNF705A, C15orf62, CLEC6A, ABCB11, TAS1R1, SAMD11, PLB1, PRR18, RS1, CSTA, SHOC2, CGB2, PCDHGA2, BAHCC1,
MUC13, ALOXE3, LYL1, SIAH3, COL6A5, CLEC4C, TEKT5, FATE1, KLHL6, S100A14, CXCR6, WFDC1, GOLGA6B, HOXD1, AKNAD1, SLC6A13, KLK6, CTXN2, ITGB3, ABLIM3, OTP, CCNA1, OPALIN, WNT4, SMPD1,
GOLGA8H, RIIAD1, HLA-DQB2, MYH7B, TCAP, SLC4A1, DMRT1, PRSS37, SDS, TMEM31, INSM1, GPR68, IDI2, HAND2, DMRTB1, CCL25, CETP, TMEM86B, TMEM132D, FZD1, PALMD, ACOX2, NPAS4, DYTN, ADGRF1,
ACKR2, EREG, AGBL4, NPR3, GABRB3, NRGN, NLRP3, CHRFAM7A, CT55, ERICH4, PMP2, PRSS57, MMP12, CEL, ZNF284, TMEM17, ANPEP, PCDHGB6, IMPACT, RPL13, TIMCC, COPE, GOLGB1, MRAS, RPL38,
ID1, C2CD2, THOC2, RPS14, H4C1, GREP1, PNMA8B, ING3, RRS1, FBXO22, VAV3, RPL28, CACNB1, RWDD1, ARRB1, ZNF175, RIPK1, ANKRD52, KIF15, PRIM2, COX16, RSL1D1, DOCK3, NOC2L, TTC17,
CLN8, PEG10, ZNF626, PLD1, ZNF808, NBR1, BST2, BEST2, PHF3, COG2, ZNF75A, CC2D2A, VBP1, SFMBT2, ITPKB, DNAJB1, GRTP1, MPST, CASP8AP2, ACOX1, VPS51, PDZD2, EXO1, DYNC2I2, HAUS4

Decreased expression (92):
PDE1A, AURKB, ZNF70, SLFNL1, CXCL3, FKBP2, HPS3, AVIL, LXN, H4C2, TWIST2, INTS14, PIK3CB, DPPA3, LRRC63, NCCRP1, TMC8, MYL7, RAMACL, HES2, LBP, DEGS2, CFAP141, CLBA1, UNC5CL,
RSPH14, CALCA, ZBTB16, LGALS7B, PCDHA6, ABCC3, RUNDC3B, WNK4, SLC5A5, STYK1, LCT, PRSS51, CD247, AZIN2, KCNK10, CDC42EP5, GABRG1, ARL2BP, SPDYE18, DDX60, DPYSL3, ITGA5, MMP9, MAF, C2orf69,
MCRIP1, LIMCH1, PKN2, BCAR3, RAPGEF3, HOGA1, SAP25, LHCGR, NBAS, CTTNBP2, DALRD3, TRAPPC14, MED14, COPG1, SLC27A1, SYNGAP1, TIMM9, VARS2, BCCIP, NICOL1, TMEM121B, CRHR2, GAL, MBOAT2, SEMA4D,
SETMAR, RIPOR2, PAMR1, BRD7, CLEC2L, PNMA6A, GSTM2, ZNF593, METRN, LRTM1, NTAQ1, KIAA1217, PSAP, LMBRD1, KLF3, TCF15, DAZL

Gene list: AP1G1
adaptor-related protein complex 1, gamma 1 subunit. Adaptins are important components of clathrin-coated vesicles transporting ligand-receptor complexes from the plasma membrane or from the trans-Golgi network to lysosomes. The adaptin family of proteins is composed of four classes of molecules named alpha, beta-, beta prime- and gamma- adaptins. Adaptins, together with medium and small subunits, form a heterotetrameric complex called an adaptor, whose role is to promote the formation of clathrin-coated pits and vesicles. The protein encoded by this gene is a gamma-adaptin protein and it belongs to the adaptor complexes large subunits family. Two transcript variants encoding different isoforms have been found for this gene. [provided by RefSeq, Jul 2008] (NCBI Entrez Gene Database, 164)
